# Talc_SNU-423

Organism: Homo sapiens
Source: Harmonizome dataset Tahoe Therapeutics Tahoe 100M Perturbation Atlas
Set type: drug perturbation
Association: gene-drug perturbation associations by differential expression of gene following drug perturbation
Measurement: gene expression by RNA-seq

Talc perturbation in SNU-423 cell line (Tahoe Therapeutics)

Increased expression (100):
NAMPT, SPARC, FTH1, TOP2A, MYH9, CCNL1, NPM1, MSN, NAV2, SERPINE1, RPS2, CSDE1, ZNF292, CENPF, GBE1, BCLAF1, ZMIZ1, RPL4, BNIP3, QKI, SDK1, PCBP2, COL8A1, ATP13A3, FRMD4A,
PTMA, TNIP1, RPL3, RPS12, DST, TGFBI, BIRC2, LAMP2, NAV1, GPBP1, MKI67, STC1, UBE2D3, ITGB1, CSNK1A1, AFDN, P4HA1, ARL8B, VCL, PUM2, NEK7, UBA6, PDE10A, TPM3, TFPI,
FNIP1, BRWD3, H1-4, STAT1, ZFP36L1, HLA-A, MAGI2, CNN3, HSP90B1, AKAP12, ARL5B, IGFBP7, KIF4A, ANKRD1, NUP58, CYLD, CALD1, ELL2, CREBRF, PITPNC1, CPEB2, TMEM263, RNF145, PRR16, SYAP1,
WAC, PTPRF, RPS3, ATP2B1, ANLN, ITSN2, CDK6, FAM13A, AFF3, PNISR, TRIO, ENO1, PTPN12, SLC41A2, PGM3, KMT2E, SMAP1, FOSL1, CRY1, KYNU, HLA-G, SRRM1, NFKBIZ, CKAP2, RAB8B

Decreased expression (100):
- FN1 (fibronectin 1)
- SOD2 (superoxide dismutase 2)
- GAPDH (glyceraldehyde-3-phosphate dehydrogenase)
- VIM (vimentin)
- HLA-B (major histocompatibility complex, class I, B)
- RPS24 (ribosomal protein S24)
- IER3 (immediate early response 3)
- NDRG1 (N-myc downstream regulated 1)
- LOC112694756 (uncharaterized LOC112694756)
- TMSB10 (thymosin beta 10)
- TPT1 (tumor protein, translationally-controlled 1)
- TXNIP (thioredoxin interacting protein)
- RPL35A (ribosomal protein L35a)
- MARCKS (myristoylated alanine rich protein kinase C substrate)
- PNRC1 (proline rich nuclear receptor coactivator 1)
- SMAD3 (SMAD family member 3)
- VEGFA (vascular endothelial growth factor A)
- RPS4X (ribosomal protein S4 X-linked)
- CTSD (cathepsin D)
- SDC4 (syndecan 4)
- FTL (ferritin light chain)
- RPL38 (ribosomal protein L38)
- RPL23 (ribosomal protein L23)
- RPLP1 (ribosomal protein lateral stalk subunit P1)
- RPL27A (ribosomal protein L27a)
- SCD (stearoyl-CoA desaturase)
- SFTPA2 (surfactant protein A2)
- RPS21 (ribosomal protein S21)
- CALR (calreticulin)
- RPS13 (ribosomal protein S13)
- RPL36A (ribosomal protein L36a)
- SFRP1 (secreted frizzled related protein 1)
- CTSB (cathepsin B)
- IFIT3 (interferon induced protein with tetratricopeptide repeats 3)
- VDAC1 (voltage dependent anion channel 1)
- EIF1 (eukaryotic translation initiation factor 1)
- UBC (ubiquitin C)
- RPL11 (ribosomal protein L11)
- IFIT2 (interferon induced protein with tetratricopeptide repeats 2)
- RPLP2 (ribosomal protein lateral stalk subunit P2)
- RPL39 (ribosomal protein L39)
- RPS20 (ribosomal protein S20)
- TAPBP (TAP binding protein)
- ADM (adrenomedullin)
- EEF2 (eukaryotic translation elongation factor 2)
- ICAM1 (intercellular adhesion molecule 1)
- HSPA5 (heat shock protein family A (Hsp70) member 5)
- PHIP (PHIP subunit of CUL4-Ring ligase complex)
- IFI16 (interferon gamma inducible protein 16)
- BTG1 (BTG anti-proliferation factor 1)
- RPL28 (ribosomal protein L28)
- CANX (calnexin)
- NCOA7 (nuclear receptor coactivator 7)
- HLA-E (major histocompatibility complex, class I, E)
- LOXL2 (lysyl oxidase like 2)
- BASP1 (brain abundant membrane attached signal protein 1)
- TUBB (tubulin beta class I)
- RPL32 (ribosomal protein L32)
- BPTF (bromodomain PHD finger transcription factor)
- COL1A2 (collagen type I alpha 2 chain)
- PHLDA1 (pleckstrin homology like domain family A member 1)
- HERC4 (HECT and RLD domain containing E3 ubiquitin protein ligase 4)
- SLC38A2 (solute carrier family 38 member 2)
- NAP1L4 (nucleosome assembly protein 1 like 4)
- CD44 (CD44 molecule (IN blood group))
- UBE2B (ubiquitin conjugating enzyme E2 B)
- TSC22D2 (TSC22 domain family member 2)
- ERO1A (endoplasmic reticulum oxidoreductase 1 alpha)
- LMAN1 (lectin, mannose binding 1)
- LDHA (lactate dehydrogenase A)
- DEK (DEK proto-oncogene)
- SLC38A1 (solute carrier family 38 member 1)
- BICC1 (BicC family RNA binding protein 1)
- OGA (O-GlcNAcase)
- P4HA2 (prolyl 4-hydroxylase subunit alpha 2)
- ANKHD1 (ankyrin repeat and KH domain containing 1)
- ZNF207 (zinc finger protein 207)
- WDR45B (WD repeat domain 45B)
- IFIH1 (interferon induced with helicase C domain 1)
- RPL8 (ribosomal protein L8)
- EIF2S3 (eukaryotic translation initiation factor 2 subunit gamma)
- SPAG9 (sperm associated antigen 9)
- TXNRD1 (thioredoxin reductase 1)
- ZMYND8 (zinc finger MYND-type containing 8)
- GLIS3 (GLIS family zinc finger 3)
- COL4A2 (collagen type IV alpha 2 chain)
- ASH1L (ASH1 like histone lysine methyltransferase)
- RPLP0 (ribosomal protein lateral stalk subunit P0)
- RPS27A (ribosomal protein S27a)
- ATP2B4 (ATPase plasma membrane Ca2+ transporting 4)
- KPNB1 (karyopherin subunit beta 1)
- UBE2H (ubiquitin conjugating enzyme E2 H)
- NGLY1 (N-glycanase 1)
- AKT3 (AKT serine/threonine kinase 3)
- LCOR (ligand dependent nuclear receptor corepressor)
- NAP1L1 (nucleosome assembly protein 1 like 1)
- BMPR2 (bone morphogenetic protein receptor type 2)
- ATXN1 (ataxin 1)
- ARF1 (ARF GTPase 1)
- RPL37 (ribosomal protein L37)
